ARHGAP5
Homo sapiens, CM4AI KOLF21J CRISPRi Gene Perturbation Atlas, Harmonizome

Up-regulated genes (246):
ABCC1, ADAD2, ADGB, ALG10B, ANXA4, APOBEC3H, AQP10, AQP6, ARR3, ATP13A1, BAHCC1, BEAN1, BHLHE40, BOLA3, BSND, C6, CA1, CALCA, CALML4, CARD18, CATIP, CATSPERQ, CCDC177, CCDC27, CD8B,
CEL, CELF3, CFAP53, CFAP97, CFB, CHI3L1, CHIT1, CHRM4, CIBAR1, CKS2, CLCNKB, CLDN9, CLEC18A, CLEC4M, CLIC5, CNOT3, COX17, CRH, CRYGN, CSF1, CSNK2A3, CTAG2, CTAGE9, CTBP1, CXCR5,
CYP2A13, DAAM1, DEFB135, DGAT2L6, DLL4, DMBX1, DMTF1, DMTN, DUS1L, DUXB, ECPAS, EGLN2, EI24, ENTPD2, ERICH3, ERP27, EVI2A, EYA4, FAM163A, FAM184A, FAM216B, FAM229A, FBXO30, FGF23, FILIP1,
FIS1, FOXJ1, FSD2, GAB4, GDA, GJB1, GNAI3, GOLGA8O, GPD1, GPR171, GPR21, GPRC5A, GRIN1, GUCY2D, H4C11, HOXA7, HTR1B, IDI2, IFNE, IGFBP3, IGLON5, IL17D, IL31RA, ITGA10, ITGB2,
JAML, KASH5, KCNF1, KCNU1, KIF19, KPNA5, LCN12, LEP, LGALS7B, LIMS1, LMNTD2, LOC124903233, LPA, LRRC19, LRRC2, LRRC32, LRRC63, LRRD1, MAG, MAGEA2B, MBD1, MEIOSIN, MEIS2, MIMS1, MUSK,
MXRA5, MYH15, MYOC, MYOZ2, NANOS2, NCCRP1, NDUFA2, NFKBID, NLRP5, NLRP7, NMUR2, NOTCH2NLB, NOTCH2NLR, NOX1, NT5C1B, NT5DC2, NTSR2, NUDT7, NXPE1, OC90, OR10G3, OR2A5, OR2AG1, OR52A1, OR56B2,
OVOL3, P2RY6, PABPN1, PANK2, PATE4, PCDHB7, PCDHGA7, PCDHGB1, PDCD1, PDE7B, PDILT, PDSS1, PGAM4, PIGZ, PLCD4, PLEKHN1, PLLP, POPDC2, PRAM1, PRDM16, PRDM6, PRRT3, PRSS55, PTGES, PTH1R,
RANBP3L, RBP2, RDH8, RERGL, RIOK1, RLBP1, ROPN1B, RPS6KC1, RTCA, S100A14, SCN10A, SECISBP2L, SHBG, SHD, SIRT4, SLC28A1, SLC41A2, SLC4A1, SLC6A17, SLC9A2, SLF1, SMIM22, SMOC1, SNTN, SP1,
SP100, SPAM1, SPINT4, ST6GALNAC2, STOML3, STXBP6, SULT1A2, SUN3, SYCE3, TAF9B, TAGLN, TEKT5, TEX11, TEX19, TGM2, TGM6, THBD, THPO, TIGIT, TMEM132E, TMEM235, TMEM238L, TOP6BL, TP53INP2, TPSB2,
TRAF2, TRAF3IP3, TRIM15, TRIM67, TRPC7, TRPV6, TSSK4, UBQLNL, USP26, VTCN1, WDFY1, WIPI1, WNT16, YES1, ZAN, ZEB2, ZFP92, ZNF583, ZNF764, ZNF835, ZNF843
